# Derived Endothelial Tak1 Conditional GSE115190 1

Organism: Mus musculus
Source: Enrichr library RNAseq Automatic GEO Signatures Mouse
Set type: genes differentially expressed between conditions of a GEO RNA-seq study

Up-regulated or higher (250):
A2m, AB124611, Ace, Acss1, Actg1, Adam19, Adam8, Adamtsl2, Add2, Adm2, Akna, Aldoa, Alox5ap, Ankrd37, Anxa1, Anxa2, Apln, Apobec1, Apobr, Apold1, Arhgap25, Arhgap30, Arhgap45, Arhgdib, Asprv1,
Atg4c, Atp2a3, Atp8b4, B4galt1, BC004004, BC048546, Bmp10, Btg2, Btla, C5ar1, Camp, Ccl6, Ccr1, Ccr2, Cd177, Cd24a, Cd33, Cd37, Cd52, Cd53, Cd74, Cdkn1a, Cebpd, Cfap43, Ch25h,
Chil3, Cited2, Clic1, Cnn2, Col12a1, Coro1a, Coro2a, Coxfa4l2, Cp, Crispld2, Crybb3, Csf3r, Ctsg, Cxcr2, Cxcr4, Cyfip2, Cyp4f18, Cyrib, Cytip, Def6, Dusp6, Ear6, Ednra, Egln3, Egr1,
Emb, Emilin2, Emp1, Epo, F13a1, Fabp7, Fbn1, Fcer1g, Fcnb, Fermt3, Ffar4, Fgl2, Fmnl1, Fndc3b, Fosl2, Frzb, Fstl1, Fxyd5, Gdf10, Glipr1, Glipr2, Gm5345, Gpi1, Gpr141, Gpr35,
Gpsm3, Gpx3, Gramd4, Grem2, Gys1, H2-Aa, H2-Ab1, H2-Eb1, Hk2, Hmgb2, Hmox1, Icam1, Ier3, Ifi209, Ifitm1, Ifitm6, Ifngr1, Igfbp1, Ighd, Ikzf1, Il17rb, Ipcef1, Irak3, Irf5, Irs2,
Itga4, Itgb7, Jun, Junb, Kcnab2, Kcne4, Kcnj8, Kif21b, Klhl25, Krt80, Lamb1, Lbr, Lcn2, Ldha, Loxl2, Lsp1, Ltb4r1, Ltf, Lum, Ly6c2, Ly6g, Mab21l3, Map3k1, Map4k1, Mcemp1,
Mcpt8, Mgarp, Mmp8, Mmp9, Mob3a, Mpo, Ms4a6b, Ms4a6c, Msc, Mxd1, Myadm, Myb, Myo1g, Myo5a, Napsa, Ncf2, Ncf4, Nes, Nfkbiz, Ngp, Ear2, Nr4a1, Olfm4, Pam, Parvg,
Pfkl, Pglyrp1, Pi16, Pik3r5, Pim1, Pkm, Plac8, Plaur, Plp2, Plscr1, Pmaip1, Pnrc1, Ppard, Ppp1r18, Prkcd, Prss34, Prtn3, Pstpip1, Rab44, Rac2, Retnlg, Rflnb, Rgs4, Ripor2, Robo1,
S100a11, S100a6, S100a8, S100a9, Saa3, Samhd1, Sash3, Sell, Selplg, Sema4d, Sla, Septin6, Serpina3n, Serpina7, Serpine1, Shisa2, Sirpd, Skint3, Slc11a2, Slc15a3, Slc1a4, Slc28a2, Slc2a3, Slc35c1, Slc4a1,
Slfn1, Slfn2, Slfn8, Sorl1, Spn, Srgn, St6gal1, Steap4, Tes, Tgfbi, Tgm2, Thbs2, Tifab, Tmem154, Tmsb10, Tnfaip3, Tpd52, Treml2, Tyrobp, Unc5b, Vnn3, Vsir, Xylt1, Zbtb8b, Zfp292

Down-regulated or lower (250):
Galnt18, Tspan7, Tlcd2, Hal, Aspg, Pmpcb, Dct, Degs1l, Slc22a7, Rdh11, Pgrmc1, Tdo2, Cyp4v3, Krt79, Abat, Erg, Mpc2, Cyp2c50, Abcb6, Cyp2e1, Upp2, Ugt2b34, Acy1, Aldh5a1, Clec4g,
Cyp2c37, Hgd, H2-Q1, Cd300lg, Cat, Cavin2, Nipsnap1, Pank1, Cyp2g1, Gsta4, Ces2c, Ehd3, Gstm4, Gcsh, Slc22a27, Abcg5, Etnk2, Aqp11, Maob, Suclg1, Gcdh, Acsl5, Ugt2b1, Gne, Ak2,
Gstm6, Hdac11, Jam2, Rbpms2, Slc46a1, Mid1ip1, Pipox, Slc47a1, Akr1c13, Kdr, Sema6a, Apoc2l, Mipep, Srr, Timd2, Fam174b, Sult2a8, Npr1, Sptbn2, Sirt3, Gcgr, Gas1, Hlf, Mcee, Cyp7a1,
Aadac, Ptprb, Sox7, Ugt2a3, Tef, Fam167b, Serpina6, Mettl26, Ces1f, Bmp2, Kynu, Slc27a2, Pah, Arhgef15, Ddah1, Haao, Mmd, Isoc1, Cldn5, Mup9, Tek, Fam13a, Hibadh, Inmt, Akr1d1,
Sulf2, Flt4, Sfxn1, Ugt3a1, Mme, Tpmt, Aqp1, Pecr, Cyp2f2, D130043K22Rik, Blvrb, Kcnk5, Glul, Gm11437, Gstt1, Paqr7, Ntn4, Cyp3a11, Btnl9, Vipr1, Amdhd1, Gamt, Abhd3, Gas2, Ttc39c,
Hibch, Gsta3, Gls2, Acy3, Mccc1, Bdh2, Cyp4b1, Slc22a3, Galm, Lhfpl2, Cyp2a5, Lrit1, Acly, Tsku, Plekha6, Lactb2, Acaa1b, Mccc2, Ushbp1, Adtrp, Ido2, Gstm3, Ugt2b36, Sardh, Oit3,
C8g, Acad8, Ivd, Atosa, Hadh, Me1, Ces1e, Slc6a13, Acsf2, Otc, Sds, Chpt1, Plxnc1, Ackr5, Cyp2c23, Tmt1b, Ndufaf6, Mthfd1, Ugt2b5, Fbxo21, Ca5a, Fmo1, Mmp15, Gstm1, Slc38a3,
Ces2e, Fggy, Mcm10, Echdc1, Aldh8a1, Mafb, Cfhr1, Cyp2j5, Ca3, Ces2a, Bbox1, Nr1d1, Acsm5, Pcsk4, Reep6, Acsl1, Eci1, Papss2, Rida, Ugt1a5, Fcgr2b, Bkgd, Ndrg2, Dnase1l3, Akr1c14,
Hyi, Ces1g, Fitm1, Akr1c12, Slc25a15, Tmt1a, Mgst3, Slc1a2, Pdhb, Bmp6, Prodh2, Thrsp, Acsm3, Sord, Lipg, Nqo2, Tmem200b, Serpinf1, Gpihbp1, Gfm1, Dbp, Coq8a, Selenoo, Qdpr, Elovl5,
Habp4, Acss2, Slc67a1, Gpr146, Aldh6a1, Aldh7a1, Coasy, Nat8f1, Slc25a42, Jade1, Cyp3a25, Tmie, Ehhadh, Agmo, Cela1, Akr1c19, Shmt1, Hykk, L2hgdh, Rmdn3, Hsd17b6, Slc39a8, Bphl, Hectd2, Oaf

Study: GSE115190
